Cortex RNA M2 Module (Blue) PMID26900923
Mus musculus, Enrichr library HDSigDB Mouse 2021

Study: PMID:26900923
Set type: gene signatures collected for Huntington's disease research
Resource: https://www.hdinhd.org/

Genes (82):
Actn2, Adcy5, Adora2a, Aldh5a1, Ankk1, Ankrd63, Ano2, Cacng4, Ccdc187, Cd4, Cdh4, Chst11, Cpne5, Dach1, Dclk3, Dmkn, Dnai4, Drd1, Drd2, Entpd3, Epyc, Fgf3, Filip1, Gdnf, Gnal,
Gng7, Gpr52, Gpr6, Gpr83, Gpr88, Gpx6, Htr1d, Htr4, Ido1, Impg1, Itga9, Kazn, Kcna5, Krt9, Lrig1, Lrrc10b, Ndst4, Necab2, Nexn, Nfatc2, Oprk1, P2ry1, Pde10a, Pde1b, Pde7b,
Pdyn, Pdzd2, Penk, Pitpnc1, Ppp1r1b, Prkch, Ptch2, Ptpn7, Rarb, Rasd2, Rasgrp2, Rem2, Rgs8, Rgs9, Rxrg, Sall2, Scn4b, Scube3, Serpina9, Sez6, Sh3rf2, Slc35d3, Stk26, Susd2, Sv2c,
Tac1, Tbc1d8, Tmem91, Trim54, Unc13c, Upb1, Zswim5
